Organism: Homo sapiens
Source: Enrichr library LINCS L1000 Chem Pert
Set type: genes differentially expressed after treatment with a drug or compound
Resource: https://clue.io/

Up-regulated or higher (27):
- ABCA5 (ATP binding cassette subfamily A member 5)
- ABCA6 (ATP binding cassette subfamily A member 6)
- ADCYAP1 (adenylate cyclase activating polypeptide 1)
- ADSS2 (adenylosuccinate synthase 2)
- ALDH18A1 (aldehyde dehydrogenase 18 family member A1)
- ALDOB (aldolase, fructose-bisphosphate B)
- APC2 (APC regulator of Wnt signaling pathway 2)
- BET1 (Bet1 golgi vesicular membrane trafficking protein)
- C5 (complement C5)
- CFH (complement factor H)
- CNMD (chondromodulin)
- DDX19A (DEAD-box helicase 19A)
- DICER1 (dicer 1, ribonuclease III)
- GRN (granulin precursor)
- HSP90B1 (heat shock protein 90 beta family member 1)
- IGHM (immunoglobulin heavy constant mu)
- INF2 (inverted formin 2)
- ING1 (inhibitor of growth family member 1)
- KRT31 (keratin 31)
- LIMCH1 (LIM and calponin homology domains 1)
- MNAT1 (MNAT1 component of CDK activating kinase)
- NPEPL1 (aminopeptidase like 1)
- PTK2B (protein tyrosine kinase 2 beta)
- RPA1 (replication protein A1)
- SOX11 (SRY-box transcription factor 11)
- SYNGR3 (synaptogyrin 3)
- TGFB2 (transforming growth factor beta 2)

Down-regulated or lower (8):
AGBL5, ALOX5AP, AMDHD2, APPBP2, DR1, FBXO21, KLRC3, NTRK2

Gene set: CPC018 A375 6H-eriodyctol-10.0
